LJP005 MCF10A 3H-mitoxantrone-3.33
Homo sapiens, Enrichr library LINCS L1000 Chem Pert

Set type: genes differentially expressed after treatment with a drug or compound
Resource: https://clue.io/

Up-regulated or higher (49):
MLF1, LAMP3, TSPAN13, MAMLD1, GAS6, ALDH1A2, RARRES1, LPXN, BCHE, BAMBI, PROM1, SELL, EGR1, LXN, KDM3A, CXCL8, CADM1, COL1A1, ADAMTS1, BCL2A1, TGFBI, REG1A, NRCAM, KRT19, CXCL1,
TMOD1, PLAGL1, SERPINA3, ICAM1, SLC1A1, KCTD5, SLC4A4, TKTL1, QPCT, APOE, RBKS, IL6, CEBPA, PTGS2, FOSB, CXCL2, NTS, EEF1A2, CXCL3, GPX3, CXCL5, NPR3, IFI6, RPL39L

Down-regulated or lower (38):
ADM, ADRB2, AHNAK2, CAV1, CCNA2, CLCA2, DDIT4, DKK1, DNAJB1, DST, DUSP4, EGFR, EIF5, FOSL1, GZMA, HMGA2, HMGCR, HOXA10, HOXB2, HSPA8, ID1, ITGA6, KRT15, MAT2A, MME,
NET1, OSBPL10, PHLDA1, RTN1, SCGB1D2, SCGB2A1, SERPINE1, SIRT3, SPOCK1, TFAP2A, TIPARP, UAP1, WEE1
